Organism: Homo sapiens
Source: Harmonizome dataset CMAP Signatures of Differentially Expressed Genes for Small Molecules
Set type: small molecule perturbation
Association: gene-small molecule associations by differential expression of gene following small molecule perturbation
Measurement: gene expression by microarray

Increased expression (99):
- CYLD (CYLD lysine 63 deubiquitinase)
- TM4SF5 (transmembrane 4 L six family member 5)
- AMPD1 (adenosine monophosphate deaminase 1)
- NPAS2 (neuronal PAS domain protein 2)
- B9D2 (B9 domain containing 2)
- DOK2 (docking protein 2)
- CCRL2 (C-C motif chemokine receptor like 2)
- MRTFA (myocardin related transcription factor A)
- NOVA2 (NOVA alternative splicing regulator 2)
- ERAP1 (endoplasmic reticulum aminopeptidase 1)
- EDNRB (endothelin receptor type B)
- CCPG1 (cell cycle progression 1)
- ENTPD3 (ectonucleoside triphosphate diphosphohydrolase 3)
- DNAJC4 (DnaJ heat shock protein family (Hsp40) member C4)
- WDTC1 (WD and tetratricopeptide repeats 1)
- SSTR5 (somatostatin receptor 5)
- ATP1A3 (ATPase Na+/K+ transporting subunit alpha 3)
- NTRK3 (neurotrophic receptor tyrosine kinase 3)
- SH3BP2 (SH3 domain binding protein 2)
- CHST5 (carbohydrate sulfotransferase 5)
- TBX2 (T-box transcription factor 2)
- ZBED4 (zinc finger BED-type containing 4)
- TTC38 (tetratricopeptide repeat domain 38)
- OPRPN (opiorphin prepropeptide)
- SLC2A1 (solute carrier family 2 member 1)
- MYLK (myosin light chain kinase)
- SPINK2 (serine peptidase inhibitor Kazal type 2)
- FSCN3 (fascin actin-bundling protein 3)
- CD6 (CD6 molecule)
- KLHL35 (kelch like family member 35)
- HLA-C (major histocompatibility complex, class I, C)
- GPR37 (G protein-coupled receptor 37)
- CACNB1 (calcium voltage-gated channel auxiliary subunit beta 1)
- KCND3 (potassium voltage-gated channel subfamily D member 3)
- KIFC3 (kinesin family member C3)
- MYOF (myoferlin)
- PAK6 (p21 (RAC1) activated kinase 6)
- GNAO1 (G protein subunit alpha o1)
- GPR153 (G protein-coupled receptor 153)
- CD52 (CD52 molecule)
- SLC25A30 (solute carrier family 25 member 30)
- OCA2 (OCA2 melanosomal transmembrane protein)
- MC5R (melanocortin 5 receptor)
- GPM6B (glycoprotein M6B)
- PLCD1 (phospholipase C delta 1)
- COL1A1 (collagen type I alpha 1 chain)
- MMP25 (matrix metallopeptidase 25)
- CACNA1I (calcium voltage-gated channel subunit alpha1 I)
- ANG (angiogenin)
- BCO1 (beta-carotene oxygenase 1)
- KCNQ2 (potassium voltage-gated channel subfamily Q member 2)
- RPL23AP53 (ribosomal protein L23a pseudogene 53)
- MLANA (melan-A)
- XRCC6 (X-ray repair cross complementing 6)
- SAFB (scaffold attachment factor B)
- ALDOB (aldolase, fructose-bisphosphate B)
- CNTNAP2 (contactin associated protein 2)
- KCNJ5 (potassium inwardly rectifying channel subfamily J member 5)
- PPP3R1 (protein phosphatase 3 regulatory subunit B, alpha)
- RECQL5 (RecQ like helicase 5)
- CRYAB (crystallin alpha B)
- FOXN3 (forkhead box N3)
- NPY (neuropeptide Y)
- ADCY2 (adenylate cyclase 2)
- FOXG1 (forkhead box G1)
- SEMA6A (semaphorin 6A)
- MSR1 (macrophage scavenger receptor 1)
- ACSL5 (acyl-CoA synthetase long chain family member 5)
- SLIT2 (slit guidance ligand 2)
- HAAO (3-hydroxyanthranilate 3,4-dioxygenase)
- XPNPEP1 (X-prolyl aminopeptidase 1)
- RASGRP2 (RAS guanyl releasing protein 2)
- SP100 (SP100 nuclear body protein)
- SMAD1 (SMAD family member 1)
- CYP17A1 (cytochrome P450 family 17 subfamily A member 1)
- EPHB2 (EPH receptor B2)
- PLCH2 (phospholipase C eta 2)
- C3orf18 (chromosome 3 open reading frame 18)
- CXCL5 (C-X-C motif chemokine ligand 5)
- PLA2G2A (phospholipase A2 group IIA)
- ZNF75D (zinc finger protein 75D)
- MRC2 (mannose receptor C-type 2)
- TMEM255A (transmembrane protein 255A)
- RPH3A (rabphilin 3A)
- CCR9 (C-C motif chemokine receptor 9)
- PKP1 (plakophilin 1)
- MED25 (mediator complex subunit 25)
- FN1 (fibronectin 1)
- CD53 (CD53 molecule)
- KLRF1 (killer cell lectin like receptor F1)
- ALOX15 (arachidonate 15-lipoxygenase)
- NBL1 (NBL1, DAN family BMP antagonist)
- DLGAP4 (DLG associated protein 4)
- MARK1 (microtubule affinity regulating kinase 1)
- SCN4A (sodium voltage-gated channel alpha subunit 4)
- PDGFRB (platelet derived growth factor receptor beta)
- ABCC3 (ATP binding cassette subfamily C member 3)
- HERC5 (HECT and RLD domain containing E3 ubiquitin protein ligase 5)
- GPR15 (G protein-coupled receptor 15)

Decreased expression (100):
- PRR7 (proline rich 7, synaptic)
- AUP1 (AUP1 lipid droplet regulating VLDL assembly factor)
- UBE2S (ubiquitin conjugating enzyme E2 S)
- CLDN4 (claudin 4)
- HYAL2 (hyaluronidase 2)
- DESI1 (desumoylating isopeptidase 1)
- WBP2 (WW domain binding protein 2)
- SH3GLB2 (SH3 domain containing GRB2 like, endophilin B2)
- AKAP12 (A-kinase anchoring protein 12)
- CLIC3 (CLIC family member 3)
- CYP1A1 (cytochrome P450 family 1 subfamily A member 1)
- CDK2AP2 (cyclin dependent kinase 2 associated protein 2)
- ANXA6 (annexin A6)
- LAGE3 (L antigen family member 3)
- CYBA (cytochrome b-245 alpha chain)
- CLPTM1 (CLPTM1 regulator of GABA type A receptor forward trafficking)
- TMUB2 (transmembrane and ubiquitin like domain containing 2)
- FMO4 (flavin containing dimethylaniline monoxygenase 4)
- UAP1L1 (UDP-N-acetylglucosamine pyrophosphorylase 1 like 1)
- METRN (meteorin, glial cell differentiation regulator)
- ALPK1 (alpha kinase 1)
- POLR3K (RNA polymerase III subunit K)
- FLT4 (fms related receptor tyrosine kinase 4)
- AKR7A3 (aldo-keto reductase family 7 member A3)
- KDELR1 (KDEL endoplasmic reticulum protein retention receptor 1)
- PRSS22 (serine protease 22)
- ZNF652 (zinc finger protein 652)
- ARF5 (ARF GTPase 5)
- INCENP (inner centromere protein)
- ZNF593 (zinc finger protein 593)
- KREMEN2 (kringle containing transmembrane protein 2)
- GNA13 (G protein subunit alpha 13)
- CALCOCO1 (calcium binding and coiled-coil domain 1)
- ZDHHC18 (zDHHC palmitoyltransferase 18)
- CDC37 (cell division cycle 37, HSP90 cochaperone)
- TRMT2B (tRNA methyltransferase 2B)
- DDT (D-dopachrome tautomerase)
- REEP4 (receptor accessory protein 4)
- APH1B (aph-1B gamma-secretase subunit)
- RNF121 (ring finger protein 121)
- CD151 (CD151 molecule (Raph blood group))
- STK16 (serine/threonine kinase 16)
- PLA2G15 (phospholipase A2 group XV)
- PRSS8 (serine protease 8)
- CAPRIN2 (caprin family member 2)
- RBM42 (RNA binding motif protein 42)
- SLC16A10 (solute carrier family 16 member 10)
- EMD (emerin)
- TPST2 (tyrosylprotein sulfotransferase 2)
- BAK1 (BCL2 antagonist/killer 1)
- RPRD2 (regulation of nuclear pre-mRNA domain containing 2)
- GAB2 (GRB2 associated binding protein 2)
- PGAP6 (post-GPI attachment to proteins 6)
- SLC75A1 (solute carrier family 75 member 1)
- VAX2 (ventral anterior homeobox 2)
- SLC35F6 (solute carrier family 35 member F6)
- SLC17A5 (solute carrier family 17 member 5)
- CLCN5 (Cl-/H+ antiporter 5)
- MOCS3 (molybdenum cofactor synthesis 3)
- STAG3 (STAG3 cohesin complex component)
- TWF2 (twinfilin actin binding protein 2)
- XPNPEP3 (X-prolyl aminopeptidase 3)
- ARHGEF16 (Rho guanine nucleotide exchange factor 16)
- FUZ (fuzzy planar cell polarity protein)
- BOLA1 (bolA family member 1)
- RANGAP1 (Ran GTPase activating protein 1)
- DDX54 (DEAD-box helicase 54)
- CARHSP1 (calcium regulated heat stable protein 1)
- QTRT1 (queuine tRNA-ribosyltransferase catalytic subunit 1)
- PCYT2 (phosphate cytidylyltransferase 2, ethanolamine)
- SIGIRR (single Ig and TIR domain containing)
- GALE (UDP-galactose-4-epimerase)
- CBX7 (chromobox 7)
- PTPRU (protein tyrosine phosphatase receptor type U)
- MIF (macrophage migration inhibitory factor)
- SLC2A4RG (SLC2A4 regulator)
- SMPDL3B (sphingomyelin phosphodiesterase acid like 3B)
- S100A4 (S100 calcium binding protein A4)
- PLPP2 (phospholipid phosphatase 2)
- ASPSCR1 (ASPSCR1 tether for SLC2A4, UBX domain containing)
- BCAS4 (breast carcinoma amplified sequence 4)
- ERF (ETS2 repressor factor)
- ZDHHC4 (zDHHC palmitoyltransferase 4)
- ZC3H12A (zinc finger CCCH-type containing 12A)
- NME4 (NME/NM23 nucleoside diphosphate kinase 4)
- SLC35H1 (solute carrier family 35 member H1)
- STEEP1 (STING1 ER exit protein 1)
- MRPL34 (mitochondrial ribosomal protein L34)
- DHRS11 (dehydrogenase/reductase 11)
- S100A6 (S100 calcium binding protein A6)
- SHARPIN (SHANK associated RH domain interactor)
- ISOC2 (isochorismatase domain containing 2)
- ATP13A2 (ATPase cation transporting 13A2)
- FSD1 (fibronectin type III and SPRY domain containing 1)
- ANTKMT (adenine nucleotide translocase lysine methyltransferase)
- ZNF668 (zinc finger protein 668)
- CYB561D2 (cytochrome b561 family member D2)
- GBF1 (golgi brefeldin A resistant guanine nucleotide exchange factor 1)
- SURF2 (surfeit 2)
- ZDHHC24 (zDHHC palmitoyltransferase 24)

Set: Prestwick-1084-3546
